# CRCGN017_MCF10A.TP53.M_24H:H24

Organism: Homo sapiens
Source: Harmonizome dataset Carcinogenome Chemical Perturbation Carcinogenicity Signatures
Set type: small molecule perturbation
Association: gene-small molecule perturbation associations by differential expression of gene following small molecule perturbation
Measurement: gene expression by L1000 assay

lithocholic-acid 11.03 um perturbation at 24 h in MCF10A.TP53.M (Carcinogenome)

Increased expression (1000):
PTGS2, UBQLN2, SNAP25, LOXL1, CIAO3, PPP1R13B, TIMP2, EGF, FCHO1, SYN1, ARID5B, WASHC5, PTK2B, IFNAR1, ZNF586, ITFG1, FGFR4, ACVRL1, DNMT3A, FUT1, MAMLD1, KIF26B, BMP4, MYL9, TMEM143,
GPER1, GPRC5D, RAB21, OR10J1, APOBR, TGFB3, CCL2, COMP, JCAD, PTGIR, GDAP1, DNAH17, ANGPTL2, ESM1, DFFA, STK10, HLX, ZNF682, RBPJL, TBC1D31, RAP1GAP, BTK, UBE2L6, E4F1, CA5B,
PHKG2, KIT, GRIN2A, KLC3, EFR3B, NACAD, EIF2B4, H2BC21, DAO, LGI2, GNAT2, TSNAXIP1, RSPH6A, GPR176, BUB1B, IQSEC2, FZD1, MMP2, RALA, TRANK1, IFT54, TRIB1, ZNF154, NHLH1, PAF1,
TAS2R3, PMAIP1, NHERF4, CA4, GRIK4, CELA2B, ATP11B, ARL4C, GALR3, FOS, LRIG2, TERT, WRNIP1, ZNF235, LGALS9C, CCL1, FBXL7, E2F2, PROP1, COL8A2, NGRN, CAPN11, TAGLN3, CPSF7, PCDHB1,
FRMPD1, AIPL1, SCN8A, NFKBIE, WNT3, KCNA1, TREML2, MX1, KIR2DL4, SUPV3L1, TRHR, CA7, TRHDE, CERK, MTMR10, TTLL7, CLDN14, ADCYAP1, PMFBP1, ANO2, AIFM2, ZNF415, IRF9, CCDC177, OR2C1,
GABRA4, DUSP21, FGF5, NFATC4, SULF1, TDRD12, TRIM46, CSPP1, CAPN9, FSCN2, INA, HMOX1, CDX4, AP3B2, PRMT8, GNG13, HHLA1, PALM, EMILIN2, CADM1, SBDS, CPSF4, ERBB4, ZFPM2, KATNIP,
G6PC2, BMP10, DOT1L, TRAPPC14, OMP, PHAF1, RAPGEF3, KDM6B, ADTRP, PPEF1, STON1, AJAP1, EMX1, PIP5K1C, PRKCE, NEU3, DRP2, IPO13, CHST4, FGF23, SERPINA6, C8G, LAP3, ICAM1, ICAM5,
GPR21, PCDHGA1, MAGEC3, INKA2, SOCS2, GHR, TCIRG1, MAPK7, ZNF250, SEMA6B, PODNL1, ACTL6B, DNAI4, PRDM14, CACNA1C, NOVA2, NRXN3, RNASE12, ENTREP2, TRAPPC6A, ZKSCAN4, FSHR, IL9, KCNC1, MOCS1,
H4C7, VENTX, TRPC7, SYNGR4, SLC27A6, ZNF701, RPUSD2, CRYBA4, IL1B, ETV3, CHRNG, SERPINI2, GPR15, STARD5, PIK3R5, ZNF550, CLIP3, RASAL1, GATA2, LOC102725023, CAMK1D, CRB1, SLC6A12, OR2H1, RFPL3,
HCN4, GRB7, ADAM11, GDI1, SALL2, MACO1, SPATA7, CDIP1, SLC6A9, STX4, OR10H3, MTFR1, CBLN1, ASGR2, ZNF74, TMEM35A, SSTR4, ITIH4, RAG1, TEX11, SLC6A11, GBA3, WNT2B, CBFA2T3, SART1,
THRB, ZNF500, RUNX1T1, GUCA2B, ACTL8, FAABTP, CHAC1, TAB1, ATP2A3, AANAT, GSTM2, GMPR, DKK3, ATP1A3, ALX4, ST3GAL5, THPO, HLA-DRA, SCIN, DNAH2, IGFBP5, NEUROD2, HYOU1, RSAD2, SRY,
GRPR, DNASE1L2, ZNF232, AGRP, KIAA1614, RNF25, LOC124900193, BRME1, RAB6B, OPN1MW3, PCDHGA9, ITIH1, RFX3, SIGLEC9, SEMG1, GPATCH2L, NTNG2, TACR3, ERN1, RALYL, LINC02854, ABL2, P2RX6, SYP, PCDHA2,
CD74, PPOX, ABCA1, TBX6, NEUROG3, PRKX, CLXN, PDYN, PMM2, CACNG2, CRX, PDE1B, TRIM13, MYO3A, NOTCH1, MICAL3, RASL10A, SLC15A3, FOXH1, SLC6A13, SEZ6L, ZNF549, ELL, GHRH, PRSS50,
PAX1, SOX2, ARHGEF9, SLC28A3, SLC8A2, GJD3, KMT2D, PRDM9, PDE6A, NALF1, RRH, NEUROG2, PLA2G2F, ARPIN-AP3S2, IFNW1, SPIN2A, RAB3B, KCNE2, HTR1B, FAM110B, BRINP1, C5, EMC10, CLEC5A, POU6F2,
CYP2J2, DNASE1, KLHL1, PELI1, PRAMEF10, LOC107987479, RIMS3, CRYGA, LIN37, CHST5, SLC4A3, KCNH6, SCN3A, PLA2G4A, RAPGEF5, SCAMP5, SLCO3A1, SYNPO2, CPLX3, TBXA2R, ST8SIA2, NTSR2, HSFX2, CACNA1E, SEMA5A,
VAMP1, IGFBP3, ZFTA, AQP8, LMAN1L, HTR1E, RFNG, GPR50, BTNL2, PACS1, PPP1R14D, GNB3, ADCYAP1R1, TENT4A, PRMT7, MS4A12, TULP2, WDR46, GUCY2D, CCDC40, NECAB2, DNAJC17, ABCC8, FRMD1, MCOLN1,
KIR3DL1, VAV3, MMP24, ARID3A, LY6G6C, PLCL1, AGPAT4, PPM1E, GRM6, P2RY4, MCHR1, HOXC5, GNAT1, CDH22, PRDM12, CCKAR, PDE12, HTR3B, VTN, LHX3, ADAMTS12, DBF4B, IL12RB1, PTGDR2, SSTR1,
KCNIP1, GABRD, PCDHB8, ATG10, IL25, MIMS2, PRKG1, EPHB1, EGLN3, GPR63, RUBCN, ASCL3, CACNA2D2, ZNF287, INHBC, CCRL2, SMNDC1, ISYNA1, USP27X, NTF3, GRM5, ADM2, CLDN11, H2AP, NTRK1,
SCGN, APOL5, BEST2, ST8SIA3, NR5A1, XRCC2, ZNF423, SCG3, RTN2, ZNF215, RPS6KA6, GJB4, CPE, OTOR, MC5R, BARX1, MYBL1, AMBP, SLC9A3, LRRN2, ZNF696, GFOD1, PTPN7, ZNF93, ST18,
HAO2, KLK14, TAC3, KCNB1, TEX15, TLL2, SLC9A2, ARMCX4, TCP10L, TNFRSF11A, PNLIPRP1, HDAC9, SSBP2, PTPN21, BRSK2, NPY4R2, SLC38A12, IL1R1, SLC4A5, CHRM5, FGFR2, COLEC10, GCG, GPR32, BCL9,
NOPCHAP1, SLC34A1, ARHGAP8, LRRK1, PRDM1, GABRG3, ZG16, S1PR5, PDGFRB, CAB39L, CNPY3-GNMT, CNMD, ELMO1, SLC6A7, RAB30, RASL11B, CHRM4, INSRR, AEBP1, CSDC2, GABRG2, GNA14, RCVRN, KCNIP2, DGKB,
MTNR1A, MRLN, HABP2, KCNN3, ANGPT2, GPR173, CIBAR1, ATOH1, KDM8, SPTBN5, STK38, WNT6, IMPG2, GPC5, GRIA4, DRC11, AIRIM, GNRH2, CCL3L3, EPS8L1, DOC2B, SNCB, RAG2, WDR91, GJA9,
PTTG2, MMP13, ZNF345, LOC122526780, RIC3, CYP26A1, SLC6A5, CPLANE2, HUNK, H2BC17, HOXB8, CEACAM4, SSTR3, PLEKHA6, FAT1, OR2J3, ZNF816, STIMATE, CLDN17, C2CD3, SLC5A2, COQ8B, ANGPTL8, PIAS4, CALM3,
COL9A1, NPHP1, MC4R, GK2, DRD2, GRIN2B, GALNT8, FGF22, CABP2, AVPR1A, UNC13A, GRAP2, TRPV5, CNTN2, ZNF221, KDR, NPVF, CNNM2, PRDM11, ALAS1, PEX5L, CCL7, STMN2, PDE6B, PAX4,
IL36R, CASP10, NHLH2, MYBBP1A, NIT1, SLC39A2, SIGLEC6, SCN2A, KLK1, SORCS3, AMH, KCNJ10, KRT83, DYRK3, PITPNM3, OPRK1, ESRRG, TASL, ENDOU, NMBR, LINC02210-CRHR1, KRTAP2-3, CCNH, NEUROD1, EML1,
PLA2G7, TREH, NEUROG1, APOB, WNT1, GHSR, PRAMEF13, RBM41, KANSL3, SLC24A4, OR1D4, TRIM3, EFCAB6, TFDP2, TAF6L, EML3, ZNF225, GEMIN7, TMEM8B, FCAR, INHBA, MED25, FGF18, FST, PPFIA2,
SSBP3, PTPN1, JHY, ACVR2B, PRRG3, TEK, ACKR3, TRO, LIN28A, GJA8, SARM1, TJAP1, GLI2, ANGPTL3, PLSCR2, CYSLTR1, NMUR1, NRIP2, PID1, PRLH, B3GALT5, AGTR2, GABRB2, CALCR, ESS2,
KCNMB3, FAM246A, PACC1, MOB3B, TEC, PRR14L, PCDHGA11, CDHR5, PSPN, FETUB, POU4F3, DTX3, GPR75, ARR3, APOE, VPS37C, PLAAT2, SEC14L5, GUCY2F, CCR9, LRIT1, HOXB1, DIPK1A, KIF13A, ARHGEF18,
GDPD3, CRLF2, REC8, IL9R, ZNF350, STC1, ZKSCAN3, H2BC3, RUNDC3A, PARM1, CALCOCO1, PKD1, HPX, KCNJ9, MASP1, TBX5, ARHGEF15, ZNF440, DNAH6, IL33R, ZNF471, SCGB1D2, MED9, ARRB2, RHBDL1,
THSD4, POU3F3, MAP3K11, ZNF257, TRIM10, NEUROD4, DOCK4, PCDHA9, IRGQ, ZNF710, LRRC15, PAX3, SLC1A7, HPGDS, TPO, LYZL6, CDKL1, NCAM1, CD177, MLLT1, ZNF671, NCR1, TIE1, THEMIS2, RDH16,
GNL1, ZFR2, SCN3B, GTPBP2, STXBP5L, TTC22, CDK5R2, HEYL, OR2F1, LUZP4, NTN3, ZMAT4, PPIL6, ADGRG3, GPR68, BEAN1, KIF24, FN3K, ZNRF4, TAS2R7, ABHD6, MPPED1, MS4A2, EPN3, GJA5,
NFASC, ADAMTS2, DIRAS2, PTPRN, DCC, SPMAP2, PPP1R3C, LATS1, ADAM30, CRYBA2, OR1E1, EDNRA, MSRA, SYT1, CIRSR, ZNF668, FTCD, GSDMB, SYNPO, RGL4, SLC6A3, KCNK12, LRRC3, H1-2, CCR3,
PCDHGA8, CFAP46, ATP6V1B1, CBFA2T2, ARMCX5-GPRASP2, MAN2C1, RIMS1, FOXE3, CDON, CEP164, IL1RAPL2, AVPR2, QPCTL, OR3A1, TREX2, GPR132, A4GNT, MOGAT3, MAGIX, GRM4, HSD17B6, SAP25, DCAF4, IL36A, OSR2,
ACR, PLEKHO1, CELSR1, NPC1L1, IFFO1, CHRNA4, ACSM3, KCNA10, TFAP2A, CALY, CCDC33, CCDC81, SEMA3D, PKDREJ, MMP27, PRSS23, DRD1, HSF1, KCNE1, CNGB1, RUSC2, MAPK10, CHRNB3, KCNJ14, ONECUT1,
SLC26A1, TAAR5, CDK3, ABCC1, CA6, LRTM1, OR3A3, PCDHGA10, POLM, CMA1, B3GALT1, UGT1A8, ANKRD37, SLC52A1, SLIT3, POU2F3, ADAMTS6, TRPC5, MMP15, ASGR1, PAX8, SLC22A13, TRPM8, OR10H1, TBCEL,
TAF5, CEP41, DRD5, ZNF749, RHCE, MAPK8IP2, OR1G1, ZNF778, MAU2, SMIM41, CDH20, MIER2, TET3, EPAS1, HOXD12, DRD3, SOX14, SEPTIN5, MC3R, STX2, TOM1L2, PITX3, HRH3, INTS1, OVOL3,
GC, DSCC1, TEX13A, CNTFR, RNF186, PTPRT, MSI1, SLC6A16, TNFSF8, FGF8, SWAP70, TP73, PDZRN3, SCNN1D, KCNAB3, KCNQ2, OR12D3, KLF15, PTGS1, KCNB2, ZNF589, NEO1, DNAH9, TEF, LRRC32,
PWWP3A, RECK, TLX2, ZNF623, TEDC2, ADAP2, TEX12, DAGLA, OR11A1, CISH, KCNQ4, FBXW10B, CD2AP, EDN1, CNTNAP3B, GTPBP10, NPFF, ATPAF2, NXPH3, IFT56, RGS11, VWA7, RGS17, ACVR1, CHRND,
ZNG1A, LOC102723996, GFOD2, LGI1, TP53AIP1, CRISP3, TAS2R16, OPN1SW, MMP9, OR2B2, PSG11, DNAAF1, ASPN, HMHB1, IFT74, BPY2B, DAB2, ARHGEF4, RIPPLY3, LGALS13, NOS1AP, DGCR2, GRID2, OR2W1, ZNF407,
WFS1, NFE2L2, DNAJC6, KCNJ5, PPP1R37, FGF14, CHP2, ATP6V1C1, ARHGAP22, OVOL1, CD200R1, SCRT1, PCDH17, PGK2, CEACAM7, ADAM23, KCNK10, ZNF79, RTL8A, SLC38A7, SLC7A4, SYNGR1, UCP1, HSF4, CD37

Decreased expression (1000):
UQCR10, MSMO1, ANXA2, DDIT4, MRPS16, CCNB2, TIMM9, PSME1, SDHB, ANXA7, PCNA, HOXA5, CD58, NDUFB1, SLC25A46, SLC35F2, UQCRQ, PCBD1, CRTAP, SH3D19, C2CD5, CDK7, LDHD, KIF14, PLK1,
HMGCS1, TARBP1, ASCC3, HDAC2, ADI1, MRPL12, INPP1, NCOA4, CNIH1, PPIC, NIT2, UBE3C, MRPS33, PPA2, C1QBP, COX7A2, TSPAN6, EZH2, CD81, CDC25B, CST3, TMCO1, ERH, LBR, SLC41A3,
PSMG1, GTF2A2, SCYL3, NLRP2B, PSMA3, RPA3, MRPL33, ANXA3, RPL36, FABP5, NHP2, JTB, MRPL3, DCTN3, JPT1, BAG3, NEDD8, NPC2, SNRPG, MYL12B, ATP5MF, CMC2, SNX5, SLIRP, ILK,
SEC61A1, TRIAP1, ACTG1, BACE2, SNRPB, ATP5PF, ARFIP2, DLGAP5, BLVRA, ATRAID, WDR83OS, ZNHIT3, MNAT1, SKP1, MGST2, COX7C, IDI1, HSPB1, CDK1, PSMD8, TMSB4X, CHCHD2, ORMDL2, SRPRB, MRPS7,
GNAS, PAFAH1B3, GTPBP8, IARS2, CCNA2, GCSH, ECHS1, PGM1, SNX6, RPS27L, AKT1, ARL6IP5, ATP5F1A, ATP5IF1, EMID1, GLB1, LYPLA1, COX7B, CKS2, GTF2H5, FASTKD5, CEBPA, ACP6, SESN1, RPL36AL,
DCK, COX6B1, H3-3A, CTSH, ATP5MJ, FKBP3, PSMB4, CDK4, COXFA4, CHPT1, SNUPN, PMF1-BGLAP, RPL32, LSM3, RPS4X, ODAM, RPL9, NIPSNAP1, KIF20A, RPS10, PPP2R2A, PCDHB16, UBL5, GALE, RPL27,
EXOSC8, ZMYM2, RPS13, POMP, MKRN2, PPA1, ATP5F1C, CDKN3, ITPA, PUF60, MICU2, NDUFB6, ATP5PO, KRT10, RPS27, RPS3A, RPL35, POTEF, PTER, CUEDC2, NDUFA3, CDC20, IBTK, SELENOF, VPS26A,
TRAPPC3, RPS27A, UBB, PSMA4, DCPS, RPL30, PHF11, PEBP1, EPRS1, AFG3L2, PRPS2, VAPA, SLC25A36, KANSL1, PPP1CA, PRKAG1, TOP2B, BUD23, CAPNS1, RPS15A, SSBP1, TOP2A, H2AZ1, EEF1A1, RPL27A,
CCT4, THYN1, RPS11, RPL12, ACOT9, CDC123, RPL19, RPL21, RPS12, ARL6IP1, NDUFA1, RPL23A, RPS18, RPLP0, OXSM, NPR2, RTRAF, NSA2, RPL41, TPT1, PSMD10, AMDHD2, RPS8, LAGE3, ITGAE,
CLPX, ALDH9A1, PPARG, COMMD10, RPS17, COX17, CHEK2, NME2, TMED3, NDUFB11, MRPL42, PSMG2, YTHDF2, ETFB, HINT1, PRDX1, RPS7, HMGB1, PSMB3, SRSF9, RPS29, REEP5, SNRPE, SLC25A3, SNRPB2,
BHLHE40, DCTD, MED28, RPLP1, CDK2AP1, ADH5, UFM1, SNRPF, POLR2G, MYC, MED4, ASCC1, RPS23, BTN3A2, HEXIM1, RPL13A, ATP6V1G1, INSIG1, MPZL1, TMEM258, TCERG1, RPL7A, HMGN1, FASTKD3, SNX3,
TIMM8B, ANO10, HAX1, RPL6, RSL24D1, STOML2, ATP5PD, RPP30, TACC3, CNPY2, ECD, DDX5, NEK7, LSM4, NDUFB2, PSMB8, RPS6, STMN1, SEC13, UBE2E1, PYGL, RNASE7, KAT7, DNAJC9, EDF1,
MRPS35, ZBTB38, COQ3, PRKCH, SACM1L, UROS, NIPSNAP2, SLC22A5, MDH1, PARP4, SEMA4D, TMX1, PPP2R3C, RAN, HSPA8, COA3, HSD17B7, CD151, ZMYND11, RPS19, ZDHHC6, DHRS7, NUP54, HNRNPK, NFKBIA,
SDHC, RPS26, RPL22, PPIA, RPL17-C18orf32, DNAJC15, SNRPD2, SSR2, RPN2, PGRMC1, SRSF2, RPS24, SNX24, ANAPC5, ATP5MC3, COMMD8, RDH11, COPZ1, BCL7B, EIF3I, ATP6V0E1, TOMM6, FDFT1, ATP5MC1, SH3YL1,
TM9SF2, SYNE2, PFKP, DYNLL1, SSR4, CHCHD3, POP5, RPL26L1, LSM2, WDR1, MPPE1, TGFBR2, HDDC2, RPS15, ANP32E, SNX17, EAPP, SLC30A9, ELOVL6, ITGB3BP, RPS25, SKIC8, POLR2F, GSTP1, RPS2,
SACS, GLOD4, CENPA, MRPL17, COMMD1, UBC, COQ2, CPVL, TASP1, RPL39, ALG5, SSNA1, TTK, DCLRE1A, COX5A, PPP4R1, NR1D2, UGCG, ICAM3, MRPS15, RPL37, HMMR, BST2, RPL7, SLC19A2,
TCEAL4, CAMLG, TSPAN14, RPL4, CUTC, CCNI, PSPC1, EMC8, IFT52, TMEM147, HDAC1, GNPDA1, ARPC5, NNT, MRPL23, XPO1, TXNDC9, NUP37, DNM1L, ACTR10, STX10, UBE2D1, B2M, PTGES, UBE2S,
CDCA3, AXIN1, APOO, RPL34, BECN1, PRDX4, RABAC1, NDUFC1, GET3, SEC11A, DDX46, TBC1D3G, NME4, MLEC, TRPC4AP, PTMA, HSDL2, STOM, LRBA, TFB1M, INTS3, TENT5A, DSG2, TNFRSF10B, NDUFS4,
ZDHHC24, RHOT1, TIMM23, PITRM1, RWDD1, FIS1, VAT1, ZNF443, KPNA3, HSBP1, FSTL3, KPTN, ADO, URM1, GNB2, NDUFB3, PHB1, KIAA0586, ASF1B, TMEM126B, POLE2, UBA2, UQCRH, B4GAT1, ATP1B1,
ESD, S100A2, CAPZA2, CRYZ, THOC7, PTPN12, PROCR, GOLGA4, S100A11, COX5B, RPS16, RWDD2B, OLA1, MBIP, PRPF18, MGST3, EBNA1BP2, ARMCX6, SMARCD3, GIPC1, PRAF2, NME1, SMAD2, ACSF2, ARL6IP4,
TRMT5, GGNBP2, UQCRFS1, AKAP11, CDC42SE1, RSRC1, SF3B5, ABCE1, CASC3, RPL18, CGRRF1, BZW1, HOXA10, RPL14, HACD1, LAMTOR2, TEFM, GDE1, CYTL1, TMA7, CTSW, CKAP2, POLA1, MRPS27, CMPK1,
NRBF2, HSPA14, NDUFS5, PRNP, KANSL2, HSPE1, ENDOG, IFITM2, TSPAN3, OXLD1, GNG10, ZWILCH, ZNF226, TUBA1C, SET, LOC112694756, CLTC, TSNAX, ATP1A4, G6PC3, PPIH, BUB3, TOM1L1, UBE2C, COPS4,
PPP1R8, SIGMAR1, DEPDC1, ASAH1, TBC1D4, DUS1L, KRT14, LDHB, OAT, CCNG1, PFDN1, CSTF3, PCCB, NPM1, CD59, SRP9, PPIE, ATP5F1E, NPM3, RPL11, CAPN7, ZBTB11, SELENOT, PJA2, TUBA1B,
IARS1, SGPL1, KRR1, U2SURP, DEK, S100A4, LSM1, ATP5ME, ANKRD10, SYPL1, GTF3A, POLR2H, RUVBL2, USP8, CCT7, UBA3, ANP32B, MEX3C, CTAGE8, IMPA2, TMBIM6, RPS6KA1, RAB22A, VKORC1, NENF,
KIF2C, DNAJB1, RARRES1, RHOA, MYCBP, KHDC4, FRG1, UQCC1, METTL18, RNMT, PMPCA, ZNF32, COPB1, SIX1, SLC25A2, GYS1, PIGP, UBAP1, RBBP7, TMEM230, RPL38, NXT1, CTSC, PIGH, UNC13D,
RAB5IF, SEC23A, SAP18, VTA1, COASY, SELENOW, GALNT11, PCMT1, TBP, FZD7, USF2, GMDS, GMPPA, GGH, MOCS2, TMEM267, TMOD3, UBP1, TARS1, GRN, SAR1B, GMFB, CCDC59, GOT2, FAU,
EIF4B, ATMIN, SNAPC1, UAP1, IQGAP2, BOLA2B, MPC1, NUP133, MRPL58, SPCS1, HMGN2, PRMT1, RHEB, RBBP4, SDR39U1, CMTM6, PRPF39, MRFAP1L1, RBKS, TWF1, LASP1, TTC1, IMPDH2, TWF2, STX1A,
METRN, TFB2M, CLIP4, VBP1, TMEM59, PHB2, DSTN, DMAC2L, PANK2, MIA, RPP38, MCTS1, MAD2L1, LTBR, IFITM3, COTL1, EEF1B2, NCAPG2, ADSL, ALDH18A1, SPTLC1, PLGRKT, MEMO1, ATP6V0B, RAB5A,
LAMC1, PIK3R1, PALS1, PSMB6, BUD31, PSMA6, ARPC1A, UBE2M, RPS21, HNRNPR, HSD17B12, RPN1, ISCU, UBE2NL, LARS1, ARPC5L, YWHAB, PPCS, SEC23IP, C1GALT1C1, CRYL1, ARPP19, SRSF3, HNRNPH2, THAP11,
RNF220, PSMB1, ADGRE5, PFN1, POLR2L, TUFM, TESC, TMSB10, MORF4L1, INPP5F, CCNC, PHYH, HAUS4, PTTG1, SLC35D2, CSE1L, APRT, PHGDH, MICA, PITX1, SKIC3, SLC39A4, DNAAF2, DYNLT3, GPD1L,
GSK3B, RNASEH2A, S100A10, MRPS30, GADD45GIP1, HNRNPF, ARPC3, NXT2, ACTR6, RBM14-RBM4, HOMER1, NCK2, AP5M1, ANXA5, CTR9, ATOX1, RNPS1, SLC9B2, TRMT11, CALM2, TSKU, MRPS31, PITPNB, TRIP6, YME1L1,
TRIM16, UQCRC2, ECI2, ABITRAM, WAPL, SLC35B1, PPP1CC, SLPI, CCT5, MAGED1, NUDT18, LRP10, SHOC2, SMARCD2, MRPL9, SRFBP1, PRELID3B, DARS1, NAPG, S100A6, CTSL, LDHA, GAPDH, SUCLA2, TRIM28,
KDSR, SREK1, UQCR11, LGALS3BP, BMAL2, ATP6V0E2, NUCKS1, PSMB7, LRPAP1, OAZ1, GDI2, SPPL2A, ARGLU1, CASP7, CKLF-CMTM1, SERPINB6, FUCA1, ARL5A, CBX3, VCP, UFL1, GATD3, RTCB, TPX2, SEPTIN9,
CLTA, CCT3, HSP90AA1, DENR, SUCLG2, DNAJC24, MRPL39, APPL1, MRPS22, LIPG, NPY, POLR2K, LYSET, SEPHS1, MZT2B, WDR12, ADNP2, DDX10, SUB1, GLRX5, SPG21, UBA52, RBM7, EIF4EBP1, TAC4,
POLR3D, TRIP10, NFIL3, TRAPPC8, SEC61G, IL18, ARID4A, MRPL57, PARN, MMP24-AS1-EDEM2, TBCA, MARCHF5, CLK4, TPD52L1, SERBP1, CKS1B, TRAPPC2L, SKAP2, ZBTB25, IDH3B, TCIM, SNRNP25, ALG6, EIF4EBP3, FAM216A,
CARMIL1, TZMP1, GPX3, ZNF106, MIS12, OGFRL1, ARL10, SPINT2, TRAPPC4, ZNF148, USP14, BIRC5, EVL, ANAPC1, ATP13A2, DBF4, MAP3K6, GRSF1, POLR2I, RPLP2, CD164, GSTO1, ZDHHC18, LAMTOR5, TP53RK,
LYRM2, VWA8, TMEM187, VPS35, FAM53C, RNPEP, CCT6A, DBR1, TSPAN13, CH25H, WSB2, HACD2, DTYMK, BCL11B, RSU1, RPL3, AP5S1, SDHD, GRWD1, YIF1A, DPM3, DHCR7, INTS12, PIK3R4, GSTK1,
IDH1, GIN1, PYROXD1, NUSAP1, AAR2, RPL37A, S100A9, FPGS, RAB4A, ACTN1, PDSS2, PRB4, BCLAF1, RBM47, RPL8, SNRPC, VDAC1, TBCB, USO1, KIFBP, PCTP, SELL, FLOT2, MRPL34, CDKN1C,
KDM1A, PEX10, GPN3, EXD2, PDHB, MAT2B, MYDGF, PUM2, BAZ1A, SCML1, PRPF4, DDOST, SPINK2, SLC22A3, MED21, RANGRF, TOMM20, KRT7, PTOV1, QDPR, POLR3K, ALDH3A1, AMZ2, SETD1A, LAMTOR3,
RPS6KA3, MTMR6, TRA2B, PTGDS, XPNPEP1, HLTF, JADE1, PM20D1, HEATR3, TMED2, ATP5PB, SIRAL2, HIGD1A, MAPK6, RACK1, IPCEF1, PTPN2, MYO5C, NUP205, TSPYL1, AKR7A2, PRKAA1, PPP3CB, ADIPOR2, DARS2
